Benproperine (phosphate)_RKO
Homo sapiens, Harmonizome dataset Tahoe Therapeutics Tahoe 100M Perturbation Atlas

Benproperine (phosphate) perturbation in RKO cell line (Tahoe Therapeutics)

Set type: drug perturbation
Association: gene-drug perturbation associations by differential expression of gene following drug perturbation
Measurement: gene expression by RNA-seq

Increased expression (100):
DLC1, ZNF438, LPP, HSPA5, HSP90AB1, HSP90AA1, RBPJ, PGK1, RPL35A, SEMA3A, BNC2, RPLP0, NAP1L1, FRMD4A, MMAB, HNRNPU, ARHGEF28, SSR3, PBX3, STC1, KRR1, CACNA2D1, HNRNPA2B1, ELL2, RAD51B,
PCBP2, SLC38A2, CALD1, HMGA1, TMSB10, MSI2, PIAS2, ENO1, C2CD2, HSPD1, TRIO, FMNL2, TBC1D5, ANTXR2, KPNB1, IQCJ-SCHIP1, HDAC9, NAV3, BIRC6, POU2F1, ITPR3, PUM1, DYRK1A, LDHA, CBX3,
ATP13A3, WAC, S100A2, SRPK2, DDX17, SMURF2, CNOT2, TMBIM6, ZNF292, BZW1, SUPT3H, DNMT1, ZBTB20, EIF3E, HNRNPA1, FLNB, PA2G4, SAMD12, TPM4, RPS24, NAMPT, PPP2R2A, RAD23B, MKLN1, YWHAE,
RAB3IP, SSB, XPO1, OSBPL8, RAD21, PNISR, HMGA2, TM4SF19, LCORL, NFAT5, CAST, DDX56, VDAC1, CEP44, TENM3, DHX15, RPS12, HMGB2, UBE2D3, CD2AP, RPL30, DIAPH3, FXR1, EEF1G, GNB1

Decreased expression (100):
ACTG1 GAPDH JMJD1C ABL2 EXT1 RPS2 SERPINE1 USP34 MCTP1 CAPRIN2 HIVEP2 TNFRSF10D ASAP1 ETS1 ITGB1 RPL3 SPTAN1 VPS13B STAT1 TXNRD1 TMF1 UBR5 RPL7 EEF1A1 CAPN2
RBM39 NFKBIZ CREB5 TFPI SGMS2 ABL1 PTPN1 STK4 ITPR2 ARHGEF12 AKAP12 UPP1 CTTNBP2NL TRIP12 EPRS1 BRD2 BIRC2 RECQL HSP90B1 TASOR2 WASL TMEM156 SAMD4A TPD52 RPL7A
MAP1LC3B CALU RPS18 STRN PRELID2 HSPA8 CORO1C DOCK5 DSG2 HSPA9 RABGEF1 PSME4 MCL1 NKTR SPAG9 ARFGEF3 UBC RBFOX2 ATM PDE4D IQGAP1 CLTC MYO9B HDLBP CHIC2
CSNK1A1 WDFY2 MYO9A RPL17-C18orf32 GLIPR1 ZEB1 MYH9 SON RASA2 BRD4 ADAR TUT7 ZNF706 TOMM34 H1-4 RNF216 ASCC3 RALGAPB TAC4 SETX STXBP1 SPRED2 EXOC6B BPNT2 WDR26
